# estradiol_mouse_mammary gland_GSE48884_ligand:116

Organism: Mus musculus
Source: Enrichr library Ligand Perturbations from GEO
Set type: genes differentially expressed after treatment with a ligand
Resource: http://www.ncbi.nlm.nih.gov/geo/

Up-regulated or higher (339):
Cfap96, 1810010H24Rik, 2210016H18Rik, 2310034G01Rik, 2610507I01Rik, Rex1bd, 5033425G24Rik, Smim48, A330068G13Rik, A530016L24Rik, A830021K08Rik, Abcb6, Abcc4, Acaca, Accsl, Acox2, Acsm5, Adamts19, Adamts2, Adgra2, Adgrd1, Adig, Adtrp, Afg2b, Agt,
AI464131, Akr1c14, Akr1cl, Alas1, Aldh3b2, Alpl, Angpt4, Ankrd9, Apoa1, Apoa2, Apoc1, Apol9b, Aqp5, Asphd2, BC038331, Bcl2l10, Bst2, C1qa, C3ar1, C4b, C77370, C8g, H2-T11-ps, Cacna1g, Calml4,
Cbr2, Ccl8, Ccn1, Ccn5, Ccnb1ip1, Cd163, Cd164l2, Cd320, Cd5l, Cdh11, Cdkn1c, Cenpv, Chst13, Chst8, Cisd3, Clec10a, Clstn3, Cnnm2, Col23a1, Comtd1, Cox18, Csrp2, Cth, Cxcl16, Cyb5rl,
Cyp1a1, Cyp2r1, Cyp3a11, Cyp4f16, Cyp51, Cyp7b1, D630036G22Rik, D630039A03Rik, Dand5, Dctn3, Ddah1, Ddx28, Dennd2a, Dhrs7c, Dio3os, Dmrt2, Dusp4, Dync2i2, Egr2, Eif2ak2, Eno1, F7, Fam229b, Fance, Fat4,
Fbxl15, Fbxl6, Fbxo31, Fbxw17, Fcgr1, Fcna, Fgl1, Flrt2, Folr2, Frem1, Fst, G6pdx, Gamt, Garnl3, Gas6, Gbp2b, Ggt5, Glrx3, Gm11827, Gm14057, Gm15408, Gm19531, Dynlt2a3, Gm6277, Angptl8,
Hapstr2, Gnptg, Gpam, Gpx3, Greb1, Grem2, Gsta2, Gsta3, Gsto2, Gypc, Gys2, H1f10, H19, H2-T24, Hal, Haus7, Hmbs, Hmcn1, Hmga2-ps1, Hp, Hpca, Hpx, Hsd11b2, Hspa1a, Hspa1b,
Htra1, Idh1, Ifi44, Ifi44l, Ifit1, Ifit3, Igfbp6, Igtp, Il17ra, Irf7, Isg15, Islr, Isyna1, Itih4, Jazf1, Kti12, Lage3, Lcmt2, Lcn2, Lgals3bp, Lgals9, Lhx8, LOC100048884, Lonrf3, Lpar3,
Lrg1, Lum, Maged1, Mamdc2, Mapkapk2, Mcts2, Mecr, Tmt1a, Tmt1a2, Tmt1a3, Mfsd12, Mid1ip1, Mlf1, Mlx, Mlxipl, Mmd2, Mreg, Mrpl20, Mrpl37, Mrps18a, Mrps22, Mrps7, Ms4a4c, Ms4a6d, Msrb1,
Mt2, Mttp, Mup10, Nabp1, Naprt, Nfil3, Ngef, Ngfr, Niban2, Nnat, Npr2, Npy2r, Ca1, Ntrk3, Ntsr2, Nxnl2, Oas1a, Oas2, Oasl1, Oasl2, Ocstamp, Odad4, Oscp1, Osgin1, Oxtr,
P4ha3, Pcsk4, Pcsk5, Pdgfra, Pemt, Penk, Pex11a, Pgr, Phlda3, Pih1d2, Pim1, Pla1a, Pla2g12a, Pla2g4b, Plod2, Plppr3, Plscr4, Pnp2, Pnpla3, Polr3g, Pomt1, Pon1, Ppip5k1, Ppp1r3b, Ppp1r3c,
Prkag2, Prmt1, Prodh, Prps1, Prrx2, Prss35, Prtn3, Psmg1, Pth1r, Pttg1, Pwwp2b, Rab6a, Rasd1, Rbm20, Reep6, Rhbdf2, Rhbg, Rnase10, Rnase2a, Rnf217, Ror2, Rorc, Rpp25, Rspo1, Rtp4,
Saa3, Scn1b, Sdc1, Setmar, Shb, Slc16a12, Slc22a4, Slc25a33, Slc25a42, Slc2a4, Slc2a5, Slc43a2, Slc4a4, Slfn4, Smtnl2, Snai2, Sned1, Snta1, Spaca1, Spon1, Spon2, Sqle, Srpx, Ssbp4, Stat5a,
Sumf2, Swsap1, Sycp3, Tbx15, Tekt1, Tgm2, Timp1, Tiparp, Tlcd1, Tmem79, Tnfrsf12a, Trabd2b, Trib3, Triobp, Trub1, Tsku, Tspan18, Tstd3, Ttc16, Ttpa, Ttr, Tubd1, Tyw3, Ubxn8, Uck1,
Uqcc5, Usp18, Vat1l, Vgll3, Vsig4, Wfdc17, Wfdc21, Xrcc5, Zbp1, Zmynd12, Zmynd15, Zfp637, Znhit6, Zswim7

Down-regulated or lower (261):
Lockd, Tcim, 2010003K11Rik, Zfp979, Vsir, 4833441D16Rik, 4930595D18Rik, 4931408D14Rik, 6030422H21Rik, 9030425P06Rik, Gvin5, 9930017N22Rik, A130010C12Rik, A530053G22Rik, Abi3bp, Abtb3, Acaa1b, Acot1, Acot3, Actn2, Adamdec1, Adamtsl4, AI256396, AI317395, AI426330,
AI448984, AI956758, Alb, Aldh1a2, Aoc3, Ap1s3, Aplnr, Apod, Apold1, Arxes1, Asb15, Atp6v0e2, AU015603, AY512938, B230337E12Rik, BB182297, Bcl6b, C77648, Ca4, Camp, Ccl11, Ccn2, Ccn3, Cd24a, Cd38,
Cdh1, Cebpd, Ces1f, Cgref1, Chdh, Chrdl1, Chst1, Cldn15, Cldn5, Cmklr2, Cobll1, Col14a1, Col15a1, Col1a1, Col4a5, Col6a2, Cp, Cpa3, Cpz, Cxcl13, Cyp1b1, Cyp2f2, Cytl1, D2Ertd612e, D530037H12Rik,
D5Ertd121e, D5Ertd255e, Slc16a7, D9Wsu74e, Dact1, Dbp, Dkk2, Dock9, Dpp4, Duox1, Duoxa1, E2f7, Ear12, Ecm1, Epb41l4a, Eppk1, Erdr1x, Exd1, F2r, F3, Fabp5, Fbxo21, Fcrl1, Fez1, Ffar2,
Ffar4, Fhod3, Fsd2, G530011O06Rik, Gask1b, Gchfr, Gdf10, Gltp, Gm14326, Gm19648, Gm19980, GM20309, Golga7b, Gpc6, Gpm6a, Gpr174, Bhlhb9, Grap, Grb14, Gstt1, H2-Aa, H2-Eb1, H2bc18, Hba-a1, Hbb-b1,
Hbb-b2, Heg1, Hoxc10, Hpgd, Hspa12b, Icam2, Id4, Igf1, Igfbp3, Igha, Ighg1, Ighg2b, Igkv15-103, Il22ra2, Il33, Inhbb, Itga6, Itgb8, Itgbl1, Itpripl2, Jchain, Kcnh2, Kif18b, Klhl2, Klra20,
LHFP, LOC100504348, LOC100504837, LOC100505027, LOC100505062, LOC548102, LOC664787, Lynx1, Lypd6b, Mansc1, Mapkbp1, Mbp, Mki67, Mmp9, Mogat1, Moxd1, Mpz, Mrgprg, Myh2, Myh7, Myl2, Ncan, Negr1, Nexn, Ngp,
Nid2, Noct, Nr1d1, Ear3, Ear2, Nrep, Omd, Opcml, Osbpl8, Otof, Paqr4, Pbk, Pcolce, Pcolce2, Pcsk6, Pdgfrl, Pdk4, Phldb2, Pi16, Pilrb1, Pkig, Pla2g2e, Plcxd2, Pllp, Pmepa1,
Ppargc1a, Prdm8, Procr, Prrg3, Prx, Raph1, Rasa2, Rbm38, Rbm46, Rbp7, S100a8, S100a9, Serinc5, Serpina1a, Serpina3n, Serpine1, Serpinf1, Serpinh1, Setd1b, Sfrp2, Sgo2a, Shank3, Shisa3, Slc22a3, Slc24a3,
Slc2a13, Slpi, Smpd3, Sncg, Snrk, Sorl1, Spp1, Srl, St6galnac5, Stab2, Sucnr1, Svep1, Syt12, Tgfbi, Thbs4, Thsd7a, Timp3, Tmem86a, Tmem87a, Tnnc1, Tnni1, Tnnt1, Tpm2, Trp53i11, Tubb2b,
Ucp1, Ucp2, Upk3a, Vgll2, Vnn3, Vpreb1a, Vtn, Ywhaz, Zbtb16, Zfp874a, Zscan29

Study: GSE48884
